Organism: Homo sapiens
Source: Enrichr library LINCS L1000 Chem Pert
Set type: genes differentially expressed after treatment with a drug or compound
Resource: https://clue.io/

Up-regulated or higher (50):
- ABCC3 (ATP binding cassette subfamily C member 3)
- AHNAK2 (AHNAK nucleoprotein 2)
- ALCAM (activated leukocyte cell adhesion molecule)
- BCL6 (BCL6 transcription repressor)
- BHLHE41 (basic helix-loop-helix family member e41)
- CBLB (Cbl proto-oncogene B)
- CDH11 (cadherin 11)
- DDR1 (discoidin domain receptor tyrosine kinase 1)
- DKK3 (dickkopf Wnt signaling pathway inhibitor 3)
- EFNA1 (ephrin A1)
- EPAS1 (endothelial PAS domain protein 1)
- ESR1 (estrogen receptor 1)
- ETV1 (ETS variant transcription factor 1)
- F2R (coagulation factor II thrombin receptor)
- FNDC3B (fibronectin type III domain containing 3B)
- FOXO4 (forkhead box O4)
- GNG11 (G protein subunit gamma 11)
- GPNMB (glycoprotein nmb)
- GRN (granulin precursor)
- GSE1 (Gse1 coiled-coil protein)
- GSN (gelsolin)
- HBP1 (HMG-box transcription factor 1)
- ICAM1 (intercellular adhesion molecule 1)
- ITGA3 (integrin subunit alpha 3)
- ITGAV (integrin subunit alpha V)
- KLHL24 (kelch like family member 24)
- KRT19 (keratin 19)
- LDLR (low density lipoprotein receptor)
- LGALS3 (galectin 3)
- NOL3 (nucleolar protein 3)
- NPIPB3 (nuclear pore complex interacting protein family member B3)
- PBX1 (PBX homeobox 1)
- PBXIP1 (PBX homeobox interacting protein 1)
- PIK3C2B (phosphatidylinositol-4-phosphate 3-kinase catalytic subunit type 2 beta)
- PNRC1 (proline rich nuclear receptor coactivator 1)
- POU2AF1 (POU class 2 homeobox associating factor 1)
- PRKCQ (protein kinase C theta)
- PXDC1 (PX domain containing 1)
- RALGDS (ral guanine nucleotide dissociation stimulator)
- RB1CC1 (RB1 inducible coiled-coil 1)
- SAT1 (spermidine/spermine N1-acetyltransferase 1)
- SCD (stearoyl-CoA desaturase)
- SELENOP (selenoprotein P)
- SH2D1A (SH2 domain containing 1A)
- SPARC (secreted protein acidic and cysteine rich)
- SQSTM1 (sequestosome 1)
- TFPI2 (tissue factor pathway inhibitor 2)
- TM4SF1 (transmembrane 4 L six family member 1)
- TNS3 (tensin 3)
- YPEL5 (yippee like 5)

Down-regulated or lower (28):
- GCH1 (GTP cyclohydrolase 1)
- ICMT (isoprenylcysteine carboxyl methyltransferase)
- NPY (neuropeptide Y)
- LCP1 (lymphocyte cytosolic protein 1)
- HSPH1 (heat shock protein family H (Hsp110) member 1)
- CA2 (carbonic anhydrase 2)
- SLC7A1 (solute carrier family 7 member 1)
- DBF4 (DBF4-CDC7 kinase regulatory subunit)
- SESN1 (sestrin 1)
- PLBD1 (phospholipase B domain containing 1)
- IL1R2 (interleukin 1 receptor type 2)
- MMP12 (matrix metallopeptidase 12)
- LTF (lactotransferrin)
- CYCS (cytochrome c, somatic)
- CHPT1 (choline phosphotransferase 1)
- RRS1 (regulator of ribosome synthesis 1)
- CDC25A (cell division cycle 25A)
- TMEM176B (transmembrane protein 176B)
- CEBPG (CCAAT enhancer binding protein gamma)
- PCOLCE2 (procollagen C-endopeptidase enhancer 2)
- GLRX2 (glutaredoxin 2)
- HP (haptoglobin)
- CTPS1 (CTP synthase 1)
- LMNB1 (lamin B1)
- CYP1B1 (cytochrome P450 family 1 subfamily B member 1)
- TUBG1 (tubulin gamma 1)
- ADM (adrenomedullin)
- AOC1 (amine oxidase copper containing 1)

Set: LJP006 MDAMB231 24H-PI-103-1.11
